Organism: Homo sapiens
Source: Harmonizome dataset CMAP Signatures of Differentially Expressed Genes for Small Molecules
Set type: small molecule perturbation
Association: gene-small molecule associations by differential expression of gene following small molecule perturbation
Measurement: gene expression by microarray

Increased expression (98):
- DLK2 (delta like non-canonical Notch ligand 2)
- LAIR1 (leukocyte associated immunoglobulin like receptor 1)
- GLRX3 (glutaredoxin 3)
- DVL3 (dishevelled segment polarity protein 3)
- IGLJ3 (immunoglobulin lambda joining 3)
- TGM2 (transglutaminase 2)
- FLOT1 (flotillin 1)
- BICDL1 (BICD family like cargo adaptor 1)
- LENEP (lens epithelial protein)
- SLN (sarcolipin)
- NOX5 (NADPH oxidase 5)
- NAB2 (NGFI-A binding protein 2)
- MT4 (metallothionein 4)
- OTUB2 (OTU deubiquitinase, ubiquitin aldehyde binding 2)
- PCSK6 (proprotein convertase subtilisin/kexin type 6)
- COL1A1 (collagen type I alpha 1 chain)
- ING2 (inhibitor of growth family member 2)
- IFIT1 (interferon induced protein with tetratricopeptide repeats 1)
- FCN1 (ficolin 1)
- KLHL22 (kelch like family member 22)
- MAN1C1 (mannosidase alpha class 1C member 1)
- HLA-DRB1 (major histocompatibility complex, class II, DR beta 1)
- AAGAB (alpha and gamma adaptin binding protein)
- ADAMTS9 (ADAM metallopeptidase with thrombospondin type 1 motif 9)
- IGHA1 (immunoglobulin heavy constant alpha 1)
- TAP2 (transporter 2, ATP binding cassette subfamily B member)
- SLC12A4 (solute carrier family 12 member 4)
- SENP5 (SUMO specific peptidase 5)
- ZMYND8 (zinc finger MYND-type containing 8)
- CD52 (CD52 molecule)
- RRBP1 (ribosome binding protein 1)
- SIRT3 (sirtuin 3)
- MTCL2 (microtubule crosslinking factor 2)
- NRG2 (neuregulin 2)
- EDAR (ectodysplasin A receptor)
- DACH1 (dachshund family transcription factor 1)
- RHBG (Rh family B glycoprotein)
- IPO5 (importin 5)
- GATM (glycine amidinotransferase)
- OVOL1 (ovo like transcriptional repressor 1)
- MACF1 (microtubule actin crosslinking factor 1)
- DDN (dendrin)
- MAPK7 (mitogen-activated protein kinase 7)
- CDH11 (cadherin 11)
- BTD (biotinidase)
- SPEG (striated muscle enriched protein kinase)
- GIMAP5 (GTPase, IMAP family member 5)
- WBP2 (WW domain binding protein 2)
- VPS45 (vacuolar protein sorting 45 homolog)
- PLD3 (phospholipase D family member 3)
- SOX2 (SRY-box transcription factor 2)
- SIRAL2 (SIR2 antiphage like 2)
- MARK4 (microtubule affinity regulating kinase 4)
- GAP43 (growth associated protein 43)
- RREB1 (ras responsive element binding protein 1)
- DDR1-DT (DDR1 divergent transcript)
- FAM13A (family with sequence similarity 13 member A)
- LMAN1 (lectin, mannose binding 1)
- MAPK14 (mitogen-activated protein kinase 14)
- PSD3 (pleckstrin and Sec7 domain containing 3)
- WFDC2 (WAP four-disulfide core domain 2)
- PCDHGA10 (protocadherin gamma subfamily A, 10)
- PRSS50 (serine protease 50)
- ARL4C (ARF like GTPase 4C)
- BAIAP2 (BAR/IMD domain containing adaptor protein 2)
- KRT1 (keratin 1)
- PSG9 (pregnancy specific beta-1-glycoprotein 9)
- MUC1 (mucin 1, cell surface associated)
- TRAFD1 (TRAF-type zinc finger domain containing 1)
- PDLIM5 (PDZ and LIM domain 5)
- DENND3 (DENN domain containing 3)
- IBA57 (iron-sulfur cluster assembly factor IBA57)
- DAGLA (diacylglycerol lipase alpha)
- ZNF318 (zinc finger protein 318)
- PTGIS (prostaglandin I2 synthase)
- RORC (RAR related orphan receptor C)
- SLC16A5 (solute carrier family 16 member 5)
- GBP1 (guanylate binding protein 1)
- STATH (statherin)
- RUNDC3A (RUN domain containing 3A)
- SUPT6H (SPT6 homolog, histone chaperone and transcription elongation factor)
- SLC1A1 (solute carrier family 1 member 1)
- KCNJ15 (potassium inwardly rectifying channel subfamily J member 15)
- CDC25C (cell division cycle 25C)
- NFX1 (nuclear transcription factor, X-box binding 1)
- DRC9 (dynein regulatory complex subunit 9)
- PPP3R1 (protein phosphatase 3 regulatory subunit B, alpha)
- CSHL1 (chorionic somatomammotropin hormone like 1)
- TPMT (thiopurine S-methyltransferase)
- CALD1 (caldesmon 1)
- PRKAG2 (protein kinase AMP-activated non-catalytic subunit gamma 2)
- IFNA17 (interferon alpha 17)
- TPSAB1 (tryptase alpha/beta 1)
- SMPD2 (sphingomyelin phosphodiesterase 2)
- DTNA (dystrobrevin alpha)
- GSTP1 (glutathione S-transferase pi 1)
- RNGTT (RNA guanylyltransferase and 5'-phosphatase)
- DIAPH2 (diaphanous related formin 2)

Decreased expression (98):
- ACTR8 (actin related protein 8)
- AP4M1 (adaptor related protein complex 4 subunit mu 1)
- ATP13A2 (ATPase cation transporting 13A2)
- BAG4 (BAG cochaperone 4)
- BATF (basic leucine zipper ATF-like transcription factor)
- BBS7 (Bardet-Biedl syndrome 7)
- BCL11B (BCL11 transcription factor B)
- BCL2L2 (BCL2 like 2)
- BCL9 (BCL9 transcription coactivator)
- BRAF (B-Raf proto-oncogene, serine/threonine kinase)
- CAMTA2 (calmodulin binding transcription activator 2)
- CD83 (CD83 molecule)
- CDK20 (cyclin dependent kinase 20)
- CENPO (centromere protein O)
- CHEK2 (checkpoint kinase 2)
- CIDEC (cell death inducing DFFA like effector c)
- CINP (cyclin dependent kinase 2 interacting protein)
- CLCN5 (Cl-/H+ antiporter 5)
- CNKSR1 (connector enhancer of kinase suppressor of Ras 1)
- CPPED1 (calcineurin like phosphoesterase domain containing 1)
- CWF19L1 (CWF19 like cell cycle control factor 1)
- DBR1 (debranching RNA lariats 1)
- DGKE (diacylglycerol kinase epsilon)
- DNAJC17 (DnaJ heat shock protein family (Hsp40) member C17)
- DSCAM (DS cell adhesion molecule)
- EDC3 (enhancer of mRNA decapping 3)
- EFHD2 (EF-hand domain family member D2)
- EIF2S3 (eukaryotic translation initiation factor 2 subunit gamma)
- ELOVL4 (ELOVL fatty acid elongase 4)
- ERN2 (endoplasmic reticulum to nucleus signaling 2)
- ETAA1 (ETAA1 activator of ATR kinase)
- FADS3 (fatty acid desaturase 3)
- FOXRED2 (FAD dependent oxidoreductase domain containing 2)
- FURIN (furin, paired basic amino acid cleaving enzyme)
- GBP2 (guanylate binding protein 2)
- GID4 (GID complex subunit 4 homolog)
- GIT2 (GIT ArfGAP 2)
- GLI3 (GLI family zinc finger 3)
- GNA13 (G protein subunit alpha 13)
- GRAMD4 (GRAM domain containing 4)
- GSTT1 (glutathione S-transferase theta 1)
- IL15RA (interleukin 15 receptor subunit alpha)
- IL2 (interleukin 2)
- KLK5 (kallikrein related peptidase 5)
- KYAT1 (kynurenine aminotransferase 1)
- LRP2 (LDL receptor related protein 2)
- LRRC20 (leucine rich repeat containing 20)
- LSM14B (LSM family member 14B)
- LZTFL1 (leucine zipper transcription factor like 1)
- LZTS3 (leucine zipper tumor suppressor family member 3)
- MAFB (MAF bZIP transcription factor B)
- MAPKBP1 (mitogen-activated protein kinase binding protein 1)
- MC1R (melanocortin 1 receptor)
- MED24 (mediator complex subunit 24)
- MPST (mercaptopyruvate sulfurtransferase)
- NDRG1 (N-myc downstream regulated 1)
- NDUFAF7 (NADH:ubiquinone oxidoreductase complex assembly factor 7)
- NES (nestin)
- NIPAL2 (NIPA like domain containing 2)
- NOCT (nocturnin)
- NPL (N-acetylneuraminate pyruvate lyase)
- NR1D2 (nuclear receptor subfamily 1 group D member 2)
- PROCR (protein C receptor)
- PRODH (proline dehydrogenase 1)
- PRRG1 (proline rich and Gla domain 1)
- PYGB (glycogen phosphorylase B)
- PYGL (glycogen phosphorylase L)
- RAB23 (RAB23, member RAS oncogene family)
- RBM42 (RNA binding motif protein 42)
- RFX7 (regulatory factor X7)
- RIPK1 (receptor interacting serine/threonine kinase 1)
- RNF126P1 (ring finger protein 126 pseudogene 1)
- RPUSD2 (RNA pseudouridine synthase domain containing 2)
- SERPINA3 (serpin family A member 3)
- SGPP1 (sphingosine-1-phosphate phosphatase 1)
- SKI (SKI proto-oncogene)
- SLC16A10 (solute carrier family 16 member 10)
- SLC17A5 (solute carrier family 17 member 5)
- SLC25A23 (solute carrier family 25 member 23)
- SLC3A1 (solute carrier family 3 member 1)
- SNAI2 (snail family transcriptional repressor 2)
- SRPX (sushi repeat containing protein X-linked)
- STAG3L4 (STAG3 cohesin complex component like 4 (pseudogene))
- STK16 (serine/threonine kinase 16)
- SULT1E1 (sulfotransferase family 1E member 1)
- TCTN1 (tectonic family member 1)
- TESC (tescalcin)
- TLR5 (toll like receptor 5)
- TMEM230 (transmembrane protein 230)
- TMEM53 (transmembrane protein 53)
- TRAPPC6A (trafficking protein particle complex subunit 6A)
- TRIM36 (tripartite motif containing 36)
- TRIM66 (tripartite motif containing 66)
- TTBK2 (tau tubulin kinase 2)
- TWF2 (twinfilin actin binding protein 2)
- ZNF254 (zinc finger protein 254)
- ZNF34 (zinc finger protein 34)
- ZNF668 (zinc finger protein 668)

Set: mafenide-5499
